CPC006 A549 24H-mln2238-10.0
Homo sapiens, Enrichr library LINCS L1000 Chem Pert

Set type: genes differentially expressed after treatment with a drug or compound
Resource: https://clue.io/

Up-regulated or higher (55):
- PNLIPRP2 (pancreatic lipase related protein 2 (gene/pseudogene))
- HSP90B1 (heat shock protein 90 beta family member 1)
- SPR (sepiapterin reductase)
- MELK (maternal embryonic leucine zipper kinase)
- TGFB2 (transforming growth factor beta 2)
- FOXC2 (forkhead box C2)
- DICER1 (dicer 1, ribonuclease III)
- BSPRY (B-box and SPRY domain containing)
- ESR1 (estrogen receptor 1)
- KRT19P2 (keratin 19 pseudogene 2)
- ERG (ETS transcription factor ERG)
- IGHM (immunoglobulin heavy constant mu)
- FNBP1 (formin binding protein 1)
- HAVCR1 (hepatitis A virus cellular receptor 1)
- CLDN7 (claudin 7)
- MARS1 (methionyl-tRNA synthetase 1)
- DTNA (dystrobrevin alpha)
- DSN1 (DSN1 component of MIS12 kinetochore complex)
- DNAI2 (dynein axonemal intermediate chain 2)
- HSPH1 (heat shock protein family H (Hsp110) member 1)
- ASRGL1 (asparaginase and isoaspartyl peptidase 1)
- DTNB (dystrobrevin beta)
- BZW1 (basic leucine zipper and W2 domains 1)
- LOX (lysyl oxidase)
- CNPPD1 (cyclin Pas1/PHO80 domain containing 1)
- CCND3 (cyclin D3)
- NOP14-AS1 (NOP14 antisense RNA 1)
- DDX28 (DEAD-box helicase 28)
- PHKB (phosphorylase kinase regulatory subunit beta)
- BGN (biglycan)
- UBQLN2 (ubiquilin 2)
- CDC42EP1 (CDC42 effector protein 1)
- TLCD3A (TLC domain containing 3A)
- TCERG1 (transcription elongation regulator 1)
- NRXN2 (neurexin 2)
- BRD3OS (BRD3 opposite strand)
- RITA1 (RBPJ interacting and tubulin associated 1)
- ATXN10 (ataxin 10)
- NREP (neuronal regeneration related protein)
- HNF4G (hepatocyte nuclear factor 4 gamma)
- ARHGAP28 (Rho GTPase activating protein 28)
- SLC27A3 (solute carrier family 27 member 3)
- NUSAP1 (nucleolar and spindle associated protein 1)
- TAF4 (TATA-box binding protein associated factor 4)
- PHGDH (phosphoglycerate dehydrogenase)
- ELAC2 (elaC ribonuclease Z 2)
- BCL10 (BCL10 immune signaling adaptor)
- EMC7 (ER membrane protein complex subunit 7)
- CTDP1 (CTD phosphatase 1)
- ARHGEF2 (Rho/Rac guanine nucleotide exchange factor 2)
- LSM14A (LSM14A mRNA processing body assembly factor)
- CYP51A1 (cytochrome P450 family 51 subfamily A member 1)
- CDH3 (cadherin 3)
- BAP1 (BRCA1 associated deubiquitinase 1)
- HNRNPH2 (heterogeneous nuclear ribonucleoprotein H2)

Down-regulated or lower (110):
- COPS7B (COP9 signalosome subunit 7B)
- NENF (neudesin neurotrophic factor)
- GLRX (glutaredoxin)
- HOXC5 (homeobox C5)
- CTAG2 (cancer/testis antigen 2)
- MISP (mitotic spindle positioning)
- CHL1 (cell adhesion molecule L1 like)
- KYAT3 (kynurenine aminotransferase 3)
- IHH (Indian hedgehog signaling molecule)
- MSH6 (mutS homolog 6)
- PMAIP1 (phorbol-12-myristate-13-acetate-induced protein 1)
- ATF4 (activating transcription factor 4)
- CCZ1 (CCZ1 vacuolar protein trafficking and biogenesis associated)
- RPL18 (ribosomal protein L18)
- LSR (lipolysis stimulated lipoprotein receptor)
- AKT1 (AKT serine/threonine kinase 1)
- CHIC2 (cysteine rich hydrophobic domain 2)
- ASGR2 (asialoglycoprotein receptor 2)
- CLIC4 (CLIC family member 4)
- CHN2 (chimerin 2)
- CACNA1I (calcium voltage-gated channel subunit alpha1 I)
- CLDN18 (claudin 18)
- CHRD (chordin)
- AKAP13 (A-kinase anchoring protein 13)
- ATP6V0A2 (ATPase H+ transporting V0 subunit a2)
- ARHGAP33 (Rho GTPase activating protein 33)
- ATP6V1D (ATPase H+ transporting V1 subunit D)
- CALU (calumenin)
- ARHGAP35 (Rho GTPase activating protein 35)
- CALM3 (calmodulin 3)
- PLS1 (plastin 1)
- POP4 (POP4 ribonuclease P/MRP subunit)
- LAMA3 (laminin subunit alpha 3)
- DHX38 (DEAH-box helicase 38)
- LRRC41 (leucine rich repeat containing 41)
- USP14 (ubiquitin specific peptidase 14)
- TMCO1 (transmembrane and coiled-coil domains 1)
- SHC1 (SHC adaptor protein 1)
- WASF3 (WASP family member 3)
- CARD10 (caspase recruitment domain family member 10)
- AFF1 (ALF transcription elongation factor 1)
- CD47 (CD47 molecule)
- ALDH6A1 (aldehyde dehydrogenase 6 family member A1)
- PSMG1 (proteasome assembly chaperone 1)
- ELF4 (E74 like ETS transcription factor 4)
- NALF2 (NALCN channel auxiliary factor 2)
- RPS6KA1 (ribosomal protein S6 kinase A1)
- GREM1 (gremlin 1, DAN family BMP antagonist)
- FAM163A (family with sequence similarity 163 member A)
- JMJD6 (jumonji domain containing 6, arginine demethylase and lysine hydroxylase)
- CD164 (CD164 molecule)
- CMA1 (chymase 1)
- ZDHHC6 (zDHHC palmitoyltransferase 6)
- CASKIN2 (CASK interacting protein 2)
- RBM6 (RNA binding motif protein 6)
- DHRS7B (dehydrogenase/reductase 7B)
- BAHD1 (bromo adjacent homology domain containing 1)
- DAXX (death domain associated protein)
- ERG28 (ergosterol biosynthesis 28 homolog)
- ARMH3 (armadillo like helical domain containing 3)
- ATP2A3 (ATPase sarcoplasmic/endoplasmic reticulum Ca2+ transporting 3)
- CASP10 (caspase 10)
- ADAMTS7 (ADAM metallopeptidase with thrombospondin type 1 motif 7)
- PIK3C3 (phosphatidylinositol 3-kinase catalytic subunit type 3)
- TP53BP2 (tumor protein p53 binding protein 2)
- ATP5PD (ATP synthase peripheral stalk subunit d)
- ADAR (adenosine deaminase RNA specific)
- ANK2 (ankyrin 2)
- CD7 (CD7 molecule)
- EPM2A (EPM2A glucan phosphatase, laforin)
- ABCC6 (ATP binding cassette subfamily C member 6)
- OXCT1 (3-oxoacid CoA-transferase 1)
- ASAP2 (ArfGAP with SH3 domain, ankyrin repeat and PH domain 2)
- AICDA (activation induced cytidine deaminase)
- NOP56 (NOP56 ribonucleoprotein)
- FERMT2 (FERM domain containing kindlin 2)
- ACKR4 (atypical chemokine receptor 4)
- ERBB2 (erb-b2 receptor tyrosine kinase 2)
- CDKN2D (cyclin dependent kinase inhibitor 2D)
- CEBPD (CCAAT enhancer binding protein delta)
- HFE (homeostatic iron regulator)
- EPAS1 (endothelial PAS domain protein 1)
- KRT85 (keratin 85)
- CDC16 (cell division cycle 16)
- B3GALT1 (beta-1,3-galactosyltransferase 1)
- LPGAT1 (lysophosphatidylglycerol acyltransferase 1)
- DUSP3 (dual specificity phosphatase 3)
- FMO5 (flavin containing dimethylaniline monoxygenase 5)
- HEG1 (heart development protein with EGF like domains 1)
- COX7A2 (cytochrome c oxidase subunit 7A2)
- GART (phosphoribosylglycinamide formyltransferase, phosphoribosylglycinamide synthetase, phosphoribosylaminoimidazole synthetase)
- HBB (hemoglobin subunit beta)
- ANK1 (ankyrin 1)
- IKBKB (inhibitor of nuclear factor kappa B kinase subunit beta)
- BAIAP3 (BAI1 associated protein 3)
- PROS1 (protein S)
- ARHGDIB (Rho GDP dissociation inhibitor beta)
- GPLD1 (glycosylphosphatidylinositol specific phospholipase D1)
- CLEC5A (C-type lectin domain containing 5A)
- DPM3 (dolichyl-phosphate mannosyltransferase subunit 3, regulatory)
- AKT3 (AKT serine/threonine kinase 3)
- DENR (density regulated re-initiation and release factor)
- EFCAB11 (EF-hand calcium binding domain 11)
- COPE (coat protein complex I subunit epsilon)
- CD4 (CD4 molecule)
- CDC14B (cell division cycle 14B)
- BTN3A1 (butyrophilin subfamily 3 member A1)
- CADM4 (cell adhesion molecule 4)
- KAT8 (lysine acetyltransferase 8)
- TIMM17B (translocase of inner mitochondrial membrane 17B)
